# Hyperfractionated Irradiation Hfrt Preps GSE112686 1

Organism: Homo sapiens
Source: Enrichr library RNAseq Automatic GEO Signatures Human
Set type: genes differentially expressed between conditions of a GEO RNA-seq study

Up-regulated or higher (250):
AB019441.29, AC004920.2, AC006445.6, AC009413.2, AC016739.2, AC068137.13, AC083862.6, AC099535.4, AC104076.2, AC110615.1, ACTBL2, AF131215.1, AKR1A1, AL513122.2, ARFIP2, ASB8, ATF5, ATP5MKP1, ATP6V0B, BAG1, BCAS2P2, BCL2L2-PABPN1, BTBD10P1, BTF3P9, BUD31,
BX842568.2, BZW1P1, CAMK1, CAMK2G, CARS1, CAVIN2, CCN2, CCNG1, CDK7P1, CFL2, CHCHD3P1, CHPF2, CKS1BP3, CLTA, CMKLR2, COL11A2, COL1A1, COL1A2, COL6A2, COX8A, CPA4, CRYAB, CSF1, CTC-432M15.3, CTD-2061E19.1,
CTD-2132N18.3, CTDNEP1, CTSA, DCLK1, DDR2, DNAJA1P3, DPT, DRG2, DYNLL1P3, EEF1A1P10, EEF1A1P12, EEF1A1P15, EFEMP2, EIF1, EIF2S2P3, EIF3FP3, EIF4A1P10, EIF4EBP1, ELOB, EMC3, EMC6, ENC1, ENY2, EPB41L1, EPC1,
ERGIC3, ERI3, ESD, FAM13B, FAM3C2P, FBXO32, FGFR1, FLCN, FLI1, FLNC, FOXG1, FXR2, GABARAP, GABARAPL1, GABARAPL2, GAPDHP51, GAPDHP63, GPNMB, GPX1P1, GRIA3, GSTM5, GTF3C2, H1-2, H2BC12, H2BC8,
H3P6, H4C8, HINT1P2, HLA-V, HNRNPCP10, IFFO1, IMPDH2, INPPL1, IPO13, JAGN1, KLHDC2, KRTAP2-3, LOX, LOXL1, MCTS1, MED8, MRM3P2, MTCH1, MTFR1L, MYL9, NANS, NDUFAB1, NDUFB6, NEFL, NENF,
NMT1, NTN1, NXF1, OAF, OSBPL9, PEBP1P2, PGAM1P2, PGS1, PHGDH, PLEKHA3P1, PPP1R14B, PRKG2, PRKRIP1, PRPSAP1, PSENEN, PSMB3, PSMB5, PSMB6, PSPC1, PTPN23, PXDC1, RAB5IF, RAB6B, RASSF1, REXO2,
RIPK4, RNF10, RP1-146I3.1, RP1-182O16.1, RP1-91J24.1, RP11-109P14.8, RP11-1217F2.1, RP11-157J24.1, RP11-166J22.1, RP11-28P17.3, RP11-293I14.2, RP11-296A18.5, RP11-305L7.5, RP11-30K9.7, RP11-313E4.1, RP11-340I6.6, RP11-351I24.3, RP11-389O22.4, RP11-396C23.3, RP11-481K9.4, RP11-490H24.5, RP11-514O12.4, RP11-51O6.1, RP11-52I18.1, RP11-538P18.1,
RP11-543B16.2, RP11-74E24.2, RP11-829H16.2, RP11-88E18.1, RP3-486I3.4, RP4-803A2.1, RP5-972B16.2, RPL17P20, RPL18P13, RPL27, RPL30P2, RPL34P33, RPL39P3, RPL4P4, RPL7P11, RPLP0P6, RPLP1P11, RPS15AP25, RPS17P2, RPS19P1, RPS4XP21, RPS8P3, RPSAP25, RPSAP28, RPSAP53,
RRAGC, RTCB, RYKP1, S100A4, SARS1, SCAMP5, SCAND1, SDF2, SEM1, SERF2, SETDB1, SHC1P1, SIDT2, SLC25A4, SLC2A3P1, SLC39A7, SNX17, SPOP, SQSTM1, SUGP1, SUMO2P1, TBC1D10A, TBX15, TIMM8A, TIMP2,
TLK2, TMEM208, TMEM258, TMEM59, TMEM63B, TNFRSF10D, TP53INP2, TPM1, TRAF4, TRAPPC14, TRPC4AP, TUBA1A, TUBAP2, TUBB2A, UBB, UBXN1, UQCC2, USP30, VDAC1P3, VDAC1P5, VTI1BP3, WDR37, ZFAND3, ZNF583, ZSWIM8

Down-regulated or lower (250):
DDI2, EOGT, PHC3, MAPK1IP1L, SRP9, SGMS2, ASPH, DENND6A, TMTC3, STK26, FGD4, HNRNPH3, STEAP2, DNAJB5, PAQR3, XIAP, SMAD5, DPY19L4, TSNAX, TRUB1, ETAA1, TRMT1L, TP63, ELMOD2, C21orf91,
MAP9, VHL, IDS, OPN3, ZC3H12A, CISD2, ARPP19, DBT, EIF1AX, MMGT1, TFAM, AP5M1, SLC38A2, CGGBP1, IER3IP1, SGPP1, ELK4, GPR180, LRRC40, STRN, RWDD4, BRWD3, CD164, CDK6, C5orf24,
BCAP29, RECQL, MRPL42, IFNGR2, STARD4, CMTR2, ZBTB41, PANK3, TSLIG3B, TMEM123, SLC4A7, IKZF2, SCAMP1, CPNE3, TASOR, ZDHHC20, ATP13A3, GNG12, ACBD3, MTMR6, BDP1, NDUFA5, SPOPL, LRBA, PAWR,
LMAN1, SREK1IP1, KIRREL1, SCYL2, VMA21, KCTD12, NAA50, MOB1A, MINDY2, TMEM170A, EMB, GNG10, KCNJ15, SKIL, OSTM1, SC5D, HSPA13, BACH1, SLC2A13, UHMK1, TCEA1, G3BP1, GALNT3, BPNT2, TMEM154,
B3GNT5, ATF7IP, ARL5B, TWSG1, DCPH1, SNAP23, USP53, PGAP1, RNF138, TMED7, LGR4, ENOPH1, NAPG, MTSS1, MSMO1, YAP1, C5orf15, FAM169A, PRKDC, EID1, LAMC2, KLHL28, THAP5, SIKE1, POLR3G,
MDFIC, SPCS3, ARL5A, HYCC2, PMS1, NUS1, CLDN12, NPAT, CD47, SH3BGRL, LYRM7, RASSF8, TC2N, MTX3, ZNF770, KLHL42, RO60, REEP3, AGL, PTAR1, RAD21, NUCKS1, C18orf54, GLO1, BNIP2,
TMEM106B, SYPL1, CFAP97, ELOVL7, SOCS4, ZMYM1, NEMP1, ZNF518A, TXLNGY, TNIP1, AC013461.1, ROBO1, ERO1A, CEBPZOS, IL6ST, TMX3, OSBPL8, SLC16A1, TTC33, LNPEP, MZT1, BMAL2, UBXN7, POLR1F, WDFY1,
DNAJB14, TAF9B, ACER3, G2E3, SCOC, QSER1, RIMOC1, CEP20, MCL1, PTBP3, GTF2A1, SFT2D2, KLHL5, MOB1B, GPD2, RAD51AP1, KLF5, APOOL, EXOC8, ASXL2, CREB1, MIGA1, EIF5A2, CLDND1, STX7,
SLC25A40, SPTSSA, SMIM15, BROX, LYPLA1, PRORP, YES1, PUS7L, CMTM6, CDK17, DCP2, DEK, LYSMD3, CAV2, NRAS, OGFRL1, PABIR2, TMEM33, LRRC58, FOXN2, GMFB, FAM241A, GNPNAT1, MBOAT2, FAM199X,
C2orf69, UCHL5, CCDC71L, LANCL1, CDCP1, TMX1, CYCS, TWF1, TPD52, ACAP2, CEP97, TRIQK, ACTR2, RPRD1A, SH3BP1, HRH1, MIS18A, SLC5A3, PHLDA1, RB1, SIX4, SLC25A46, DNAJC25-GNG10, RBM7, PI4K2B

Study: GSE112686
